Organism: Homo sapiens
Source: Enrichr library LINCS L1000 CRISPR KO Consensus Sigs
Set type: genes differentially expressed after knockdown, knockout, mutation or overexpression of the named gene
Resource: https://maayanlab.cloud/sigcom-lincs/#/Download

Up-regulated or higher (242):
ABAT, ABCA1, ABCG1, ABLIM1, ACKR3, ACSL1, AGR2, AHCYL1, AHNAK, AKAP13, AKR1B10, AKR1C1, AKR1C2, AKR1C3, ALOX5AP, ANO1, ANXA3, ANXA6, ARAP2, AREG, ASNS, AUTS2, AZU1, BASP1, BAZ2B,
BID, C3AR1, CALCRL, CCN2, CD14, CD163, CDCA4, CDH11, CDH5, CDKN1A, CEACAM6, CEBPG, CKS2, CLIC3, CLU, COBL, CPD, CSNK1A1, CSTA, CUX1, CXCL10, CXCL2, CXCL8, CYP26B1, DACH1,
DDX3Y, DKK1, DKK2, DLG1, DOCK9, DSE, DSP, EGFL6, EGR1, EIF1AY, ELL2, ELP1, EMP1, ERG, ERMP1, ETS2, EZR, F13A1, F3, F5, FAM107A, FBN1, FEZ1, FIS1, FNDC3B,
FRY, FXYD3, G0S2, GAB2, GALNT12, GALNT3, GAS6, GJA1, GLUL, GPATCH8, GRIA2, GSN, HERC6, HERPUD1, HHEX, HMGCS2, HMOX1, HOPX, HSPA1A, HSPA4L, HSPB8, IER5, IFI27, IFI35, IFI44L,
IFI6, IFIT1, IFIT3, IKZF1, IL1RN, IL33R, IRF7, IRF9, IRS1, ISG15, ITGA6, ITGAM, ITM2A, JMJD1C, JMJD6, KDM5D, KLF4, KPNA4, KRT19, KRT6A, KRT7, LAMC2, LMO2, LMO4, MACF1,
MAP1LC3B, MAP7, MAPK6, MCL1, MEF2C, MET, MNAT1, MRPS30, MT1E, MX1, MYOF, NBPF10, NCF2, NEBL, NFATC3, NR1D2, OAS1, OAS2, OAS3, OLFML2B, ORM1, OSR2, PAK1, PANX1, PCDH9,
PCNA, PDGFC, PEG3, PER2, PERP, PHACTR2, PHYH, PLAUR, PMAIP1, PODXL, PPFIA1, PPP2CB, PRNP, PTBP3, RAB11FIP1, RAB25, RASSF2, RBMS1, RC3H2, RELB, RGCC, RHOB, RSAD2, RYBP, S100A12,
S100A14, S100A8, S100A9, S100P, SAMSN1, SAT1, SCEL, SCGB1D2, SCGB2A1, SCGB2A2, SCYL2, SERPINA1, SERPINB2, SERPINB5, SERPINB7, SETX, SFN, SH3BP4, SIK1, SIRPA, SLC2A10, SLC31A2, SLC38A1, SLC39A14, SLC7A5,
SLC7A6, SLK, SLPI, SMAD3, SMAD7, SMURF1, SPATS2L, SPIN1, STAM, STAT6, STC2, SYNE1, TACSTD2, TASOR2, TCF4, TENT5A, TFF1, TFF3, TGFBR2, TICAM1, TIMM22, TJP2, TNFAIP6, TNNC1, TPBG,
TPD52L1, TRIB3, TRIM22, TRIP6, TUFT1, TYROBP, UBE2H, USP18, VEGFC, VNN1, VWF, XAF1, YAP1, ZBED2, ZBTB38, ZNF165, ZNF711

Down-regulated or lower (245):
GPAA1 PCSK1N KLK2 NOSIP PEG10 C1R ELOVL5 LTB PDZK1IP1 MME CYP1B1 CREBL2 NPTX2 DDT TRAF5 HGH1 CXCL14 TRIM2 EFNA5 TRIB2 BPHL FAM13A HOXD1 PSPH SLC5A6
ARG2 SCML1 CYTL1 NUCKS1 ELOVL6 MDK SCG2 CHL1 CD1B PCSK1 PRKD1 MTA1 ETV4 DPYD NSDHL OLFM4 NDN TFPI2 PIR PROM1 TMOD1 DZIP1 HLA-DRB1 HLA-DRA CDC7
JCHAIN NUSAP1 LPL CD209 HBZ GTSE1 SLC25A1 RPA3 PTX3 NVL SMC1A S100B SNCA PLAC8 CNIH3 SEMA4C L1CAM MAGEA6 ZBTB18 STEAP3 NPAS2 PRKACB RTN1 CDH6 PLA2G2A
PTGES SOAT1 CD8A SV2A EFEMP1 HMGN4 IL13RA2 ZNF544 PRR5 CBR3 TMEM255A NARF RARRES1 AQP3 SLC22A4 CRYBG1 C1RL RAMP1 PXMP2 COL6A2 CD1A SPON2 SLC26A2 ATP6V0E2 MAOA
IGLL1 FASN SLC4A1 TUBB2B MAZ MOXD1 SORBS3 EIF5A PCK1 KHDRBS3 HS2ST1 FABP1 IGFBP2 ENO2 ARNT2 ABCC4 NPY1R REG1A TXNDC9 ACVR1B GNG12 PLAAT4 REG1B PRKCA VCAM1
SPAG16 CD320 SORBS1 HLA-DPB1 DIPK1A FECH SUOX TMEM158 MMP7 MOK CDH19 PBLD MINPP1 HS3ST3A1 FXYD2 SOX10 CHI3L1 PDCD4 GPD1L PDLIM4 SRPX MNS1 DCAF16 SRM TBC1D31
IL7 DES KLF1 ADORA2B GYPC PTP4A2 CDKN2C SERPINE2 TMX4 NMU RFNG MIPEP KLK3 E2F2 FHOD3 ACAT2 SMYD2 SOD3 PLAT PCCA RRAS2 P3H2 PRKAR2B CHEK2 TCF7
TUBB2A PRUNE2 OBSL1 PAEP FCGBP CD74 TUBA1A SLC4A4 ZCCHC24 GTPBP8 OSBPL10 DCXR SFRP1 HAMP CDH2 MMD MAGEA3 NES MIA PACSIN2 NEK2 CCNI CKB MEIS2 NNMT
SELENBP1 AKR7A3 SLC6A8 ORC1 UCHL1 NBL1 PRR7 PTGS2 HOXC6 TSNAX DEGS1 MAGEA12 EIF3L GAL GCG LPAR6 A2M LUM AK4 PCGF2 DHFR RBM3 PTPRZ1 APOD NRN1
DNASE1L3 TBC1D8 PPP2R3A AKR7A2 SYNM SF3A2 RPS5 SLC3A1 IGFBP5 DEPP1 LSM6 MAL CD1E SEMA3C ALDH1A3 COL6A1 DHRS11 LYPD1 IL7R SST

Set: ASNA1
